Organism: Homo sapiens
Source: Enrichr library LINCS L1000 Chem Pert
Set type: genes differentially expressed after treatment with a drug or compound
Resource: https://clue.io/

Up-regulated or higher (57):
ABHD2, AKR1C3, ALDH1A3, ARHGAP29, BHLHE41, CCN1, CCN2, CLDN4, CLEC2B, CTSB, CTSD, CYP1B1, DAB2, DUSP1, DUSP6, E2F2, EGR1, EPCAM, FN1, GLRX, GPR137B, HPRT1, IGFBP1, IRS1, ITGB5,
ITGBL1, JUP, KRT18, KRT7, LGALS8, LRP10, MICAL2, MMP7, MT1E, NEAT1, NNMT, NRP1, PDGFA, PDZK1IP1, PHLDA2, RHOC, SCNN1A, SHC1, SLC20A1, SQSTM1, SRC, STEAP1, STK39, SULT1C2, TFAP2C,
TGFBR2, TM4SF4, TSPAN4, TUSC3, VNN1, WT1, YBX3

Down-regulated or lower (51):
COL1A2, PITX1, CA1, GNAS, LYPD3, GPM6B, KRT6A, PI3, FABP5, MSX1, THAP11, UBE2C, MCAM, CLU, BIRC5, SKP2, HBB, ID3, CSTA, TFRC, KRT13, LTF, FABP7, EBP, MAGEA6,
HSPB8, CDC20, HMGCS1, PTN, ACTG2, IRF8, DACH1, MAGEA3, CSRP2, IL1RN, HBD, SQLE, PHGDH, PLK1, PGAM1, TPPP3, CXCL14, ME2, CCNA2, GGH, SLN, CDK1, CLC, BMP7, COTL1,
SMC4

Set: LJP007 HEPG2 24H-INK-128-0.37
